# AF-48-FX20_0.01uM

Organism: Homo sapiens
Source: Harmonizome dataset NIBR DRUG-seq U2OS MoA Box Gene Expression Profiles
Set type: drug perturbation
Association: gene-drug perturbation associations by differential expression of gene following drug perturbation
Measurement: gene expression by RNA-seq

Dose=0.01uM, Clotrimazole, Gardos channel, SK41, IK1) Channel Blockers;Angiogenesis Inhibitors;Intermediate Conductance K(Ca) 3.1 (IKCa1;Lanosterol 14alpha-demethylase Inhibitors targeting CYP51A1, KCNN4 (Novartis, 2812)

Increased expression (2):
SERTAD1, MYL6

Link: https://pubchem.ncbi.nlm.nih.gov/compound/2812
